# BRD-K87909389_alvocidib_HS578T_24_h_1.11_um

Organism: Homo sapiens
Source: Harmonizome dataset LINCS L1000 CMAP Signatures of Differentially Expressed Genes for Small Molecules
Set type: small molecule perturbation
Association: gene-small molecule associations by differential expression of gene following small molecule perturbation
Measurement: gene expression by L1000 assay

Increased expression (153):
ASPN, F2RL1, NKG7, AMFR, SOX17, COL4A5, HPGD, RBP4, MAOA, HLA-DPA1, F13A1, EGFL6, FOS, IFITM1, MFAP5, UGCG, AQP9, IL7R, COL11A1, PLBD1, FCGR3B, LAMP3, IL1R1, IFIT1, CLEC7A,
FZD5, P2RY14, GUCY1A1, TIMP3, CD2, SERPINA1, A2M, PTCH1, CLC, BLNK, RNF130, TYROBP, HGF, AQP1, 1060P11.3, FABP4, NR4A2, SORL1, RSAD2, FRY, F11R, FZD6, EXPH5, FGFR3, CYP2J2,
LST1, ADH1B, SEPTIN6, PPT1, CILP, CADM1, ALDH5A1, GNAI1, PCOLCE2, SH3BGRL, FOSB, KIF5C, VTCN1, STAP2, KRT8, ACKR3, NCF2, FYB1, CXADR, TUSC3, PRKCI, ABCG1, EIF5A, NR4A1, SLC26A2,
GPX3, FBLN1, PLLP, SFRP4, WFDC1, PSMF1, STC1, ZNF589, RAB25, NUP210, PLEKHB1, TGFB1, CAMP, XIST, HERC6, GNLY, IDO1, GPC4, RABGAP1L, TPSAB1, GNG10, RUBCNL, MAOB, STXBP2, TPD52,
LTBP1, MBP, TSPAN7, SERINC5, GDE1, WFDC2, HP, SLIT2, P4HA1, GALNT6, KRT18, CD84, PGGHG, PLPPR4, EGR1, ERBB4, EPHX1, MXRA7, ANO1, LOC100505650, LGMN, SYNGR2, MAN1A1, IL13RA2, ITM2C,
CD9, TTC3, CTSV, NIBAN1, PTGDS, HLA-DQA1, FOLR1, TSPAN13, TPSB2, SFN, CKB, VAV3, SERPINF1, IDS, MMP9, KRAS, FN1, COL14A1, SCNN1A, SPON1, CREB1, CERS6, FHL1, SLC35A3, SLC39A8,
ISG15, IFI6, GPM6A

Decreased expression (91):
CCNB2, FZD7, NUP62, IGL, RAE1, GAS1, PLK1, GABRP, TYMS, MYO10, TNFRSF11B, CBR3, NR2F2, DNAJB1, HOXC6, MYBPC1, IRS2, UBE2C, TCN1, UBE2S, GRB10, KEAP1, ADAMTS5, IGKC, DUSP22,
PCNA, EFS, AZGP1, HMOX1, CCNA2, TRAM2, RIN2, CYP1B1, TXLNA, HSPA8, MKNK2, ABCF3, TRAPPC3, XBP1, TXNRD1, CDC42EP4, FOSL1, DDX39A, JAK1, MARCKSL1, TFF1, PTX3, SCAND1, HNRNPA1, TIMM9,
SERPINB2, ARHGEF2, DDIT4, DUSP5, SRGN, MSMB, KDM5D, GLOD4, IGKV1-5, POU2AF1, FYN, CSE1L, DDX3Y, AKR1B10, CLTA, PDE4B, TIPARP, IGKV4-1, CDC20, RPS4Y1, BLVRA, KRT15, PEX11A, TM4SF1, UNG,
BTG1, USP1, YWHAE, CXCL12, LBR, PTTG1, KRT7, TSPYL5, HSPA1A, GUSBP11, IER5, PSD3, PLIN2, TPX2, MARCKS, PHLDA1
